# BRD-K36740062_GSK-1070916_A375_24_h_0.37_um

Organism: Homo sapiens
Source: Harmonizome dataset LINCS L1000 CMAP Signatures of Differentially Expressed Genes for Small Molecules
Set type: small molecule perturbation
Association: gene-small molecule associations by differential expression of gene following small molecule perturbation
Measurement: gene expression by L1000 assay

Increased expression (64):
- 1060P11.3
- ADD3 (adducin 3)
- AHNAK2 (AHNAK nucleoprotein 2)
- AQP1 (aquaporin 1 (Colton blood group))
- AQP3 (aquaporin 3 (Gill blood group))
- ATF3 (activating transcription factor 3)
- BBOX1 (gamma-butyrobetaine hydroxylase 1)
- BTG2 (BTG anti-proliferation factor 2)
- CCNG2 (cyclin G2)
- CDKN1A (cyclin dependent kinase inhibitor 1A)
- CHN1 (chimerin 1)
- CLCA4 (chloride channel accessory 4)
- CRELD2 (CRELD disulfide isomerase 2)
- CRISP3 (cysteine rich secretory protein 3)
- DACH1 (dachshund family transcription factor 1)
- DDB2 (damage specific DNA binding protein 2)
- DNAJC12 (DnaJ heat shock protein family (Hsp40) member C12)
- DUSP5 (dual specificity phosphatase 5)
- ENTPD3 (ectonucleoside triphosphate diphosphohydrolase 3)
- FABP4 (fatty acid binding protein 4)
- FAS (Fas cell surface death receptor)
- FDXR (ferredoxin reductase)
- FGFR3 (fibroblast growth factor receptor 3)
- G0S2 (G0/G1 switch 2)
- GATM (glycine amidinotransferase)
- GREM1 (gremlin 1, DAN family BMP antagonist)
- H1-2 (H1.2 linker histone, cluster member)
- H2AC6 (H2A clustered histone 6)
- H2BC12 (H2B clustered histone 12)
- H2BC12L (H2B clustered histone 12 like)
- H2BC5 (H2B clustered histone 5)
- H2BC7 (H2B clustered histone 7)
- IGF1R (insulin like growth factor 1 receptor)
- IGFBP5 (insulin like growth factor binding protein 5)
- KLF5 (KLF transcription factor 5)
- LXN (latexin)
- MAFF (MAF bZIP transcription factor F)
- MAL (mal, T cell differentiation protein (MAL blood group))
- MAP7 (microtubule associated protein 7)
- MME (membrane metalloendopeptidase)
- MMP12 (matrix metallopeptidase 12)
- NEAT1 (nuclear paraspeckle assembly transcript 1)
- NEBL (nebulette)
- NRIP3 (nuclear receptor interacting protein 3)
- NUPR1 (nuclear protein 1, transcriptional regulator)
- PCDH9 (protocadherin 9)
- PTP4A1 (protein tyrosine phosphatase 4A1)
- RND3 (Rho family GTPase 3)
- RPS27L (ribosomal protein S27 like)
- S100A2 (S100 calcium binding protein A2)
- SERPINB5 (serpin family B member 5)
- SESN1 (sestrin 1)
- SIK1 (salt inducible kinase 1)
- SLC14A1 (solute carrier family 14 member 1 (Kidd blood group))
- SLC26A2 (solute carrier family 26 member 2)
- SQOR (sulfide quinone oxidoreductase)
- ST6GALNAC5 (ST6 N-acetylgalactosaminide alpha-2,6-sialyltransferase 5)
- TBX3 (T-box transcription factor 3)
- TCF4 (transcription factor 4)
- TCIM (transcriptional and immune response regulator)
- TENT5A (terminal nucleotidyltransferase 5A)
- TP53I3 (tumor protein p53 inducible protein 3)
- TRIM22 (tripartite motif containing 22)
- ZMAT3 (zinc finger matrin-type 3)

Decreased expression (24):
- PRDX2 (peroxiredoxin 2)
- CDC25A (cell division cycle 25A)
- IGL (immunoglobulin lambda locus)
- DSTN (destrin, actin depolymerizing factor)
- MELK (maternal embryonic leucine zipper kinase)
- TRIB3 (tribbles pseudokinase 3)
- KRT18 (keratin 18)
- CADM1 (cell adhesion molecule 1)
- PALLD (palladin, cytoskeletal associated protein)
- SHCBP1 (SHC binding and spindle associated 1)
- POLE2 (DNA polymerase epsilon 2, accessory subunit)
- KCTD12 (potassium channel tetramerization domain containing 12)
- IGFBP2 (insulin like growth factor binding protein 2)
- CCL20 (C-C motif chemokine ligand 20)
- HLA-DQA1 (major histocompatibility complex, class II, DQ alpha 1)
- IL32 (interleukin 32)
- IGLV2-23 (immunoglobulin lambda variable 2-23)
- BST2 (bone marrow stromal cell antigen 2)
- DIPK1A (divergent protein kinase domain 1A)
- RRM2 (ribonucleotide reductase regulatory subunit M2)
- CSRP1 (cysteine and glycine rich protein 1)
- TM9SF3 (transmembrane 9 superfamily member 3)
- CRABP1 (cellular retinoic acid binding protein 1)
- ODC1 (ornithine decarboxylase 1)
